# Cell-essential genes in CHP-212

Organism: Homo sapiens
Source: BioGRID ORCS
Library: Human CRISPR Library v.1.1 (CRISPRn, knockout, Cas9)
Format: Pool, negative selection
Genes scored: 17995
Analysis: BAGEL
Hit criterion: Score.1 (Bayes Factor) > 0.0
Study: Behan FM (2019), PMID 30971826

Genes with a Scaled Bayesian Factor (BF) greater than 0 were identified as fitness genes (hits) for this cell line in this CRISPR screen. The modified BAGEL analysis computed gene-level BFs by the sgRNAs by averaging them instead of summing them. A 5% FDR threshold was used.

Hits (1285):
PGAM4, YBX1, ALG1L1P, CKAP5, TERF1, SNU13, NEDD1, SRBD1, EXOSC2, HSPA9, RPA3, POLR2F, NUBP1, POLD1, NCAPD2, RPL23, RPS23, PLK1, PSMB2, RPL8, TUBGCP4, SPC24, OGT, MAD2L1, NUTF2,
RRN3, WDR43, HNRNPL, RBBP4, SNW1, PSMC1, XRCC6, YARS1, SMG6, LSM5, PAFAH1B1, WDR1, USP17L5, UBL5, UBE2I, THOC2, SRSF3, SRP54, SNRPG, SNRPF, SNRPE, SNRPA1, SMU1, SF3B6, SARS1,
RPS28, RPS21, RPS20, RPS19, RPS18, RPS15A, RPS15, RPS12, RPL37A, RPL34, RPL32, RPL31, RPL30, RPL3, RPL27A, RPL26, RPL18A, RPL15, RGPD6, RAN, PUF60, PSMC2, PSMB3, PSMB1, PSMA6,
PSMA3, PRPF38A, PRPF19, PRELID1, POLR2K, POLR2A, POLD2, PLK4, PHB2, NSF, NPIPA5, KIF23, KIF11, ISCU, IARS1, H2BC7, HARS1, FAM86B1, DNAJC9, DARS1, CSE1L, COPB1, CDC7, CDC27, CARS1,
BCL2L2-PABPN1, AURKB, ATP2A2, ACTR10, ABCE1, RUVBL2, PSMA5, GINS2, WDR33, RPLP1, PCNA, RPS11, DHDDS, EIF2B2, RPSA, RAD51, GINS4, DDX56, RBMX, AARS1, UFD1, NARS1, SNRPD3, RPF1, POLR2D,
RPF2, WDR75, TCP1, COPB2, H2BC3, NOP58, RPS3, CIAO3, NVL, RPL19, GTPBP4, TANGO6, CDK1, CAPZB, RPS8, CENPM, COPS5, RPS7, SBDS, DTL, NCBP2, MDN1, EIF2B5, DDX54, IGBP1,
PRPF38B, RTF2, IMP3, CPSF3, RFC5, ZBTB35, DHX9, NOP16, RAE1, GYPE, MCM7, SF1, POLR3A, GPX4, RPA2, SPC25, CDC23, PSMC3, HAUS6, PSMC6, TARS1, SRSF7, PSMA2, SF3B5, EPRS1,
POLR1F, PSMC4, CDC16, PKMYT1, RRM1, VCP, CRNKL1, PMPCB, YJU2, UBA52, ELL, IPO13, CSNK1A1, U2AF1, MDM4, ERH, RPL13A, GPN2, RPS16, KIF18A, EIF1, EIF3F, RBM17, EIF4A1, RPL38,
RBX1, DDX47, CDC5L, PHF5A, INTS9, SPOUT1, ELOC, WDR48, EIF3B, KIN, MAD2L1BP, CDC123, PSMD6, MCM6, DHX37, SRP19, TONSL, BUB1, PES1, USP1, BUB3, CSTF3, ANAPC10, LSG1, RAC1,
USP7, ERCC3, ACTL6A, UBE2D3, USP37, PSMD12, PSMB5, RPL6, TUBA1B, PSMB4, NUP155, MED6, HMGCS1, PSMA7, ESPL1, MARS1, NUDC, CDK11A, UPF2, EIF3I, WDR70, CDC20, RPS13, CHMP2A, PSMA1,
PGGT1B, XAB2, GINS1, POLR2G, RPL5, MCM2, CCT8, PPM1D, LSM2, RPL21, SACM1L, SUPT16H, RPS14, NCAPG, RPL12, DTYMK, GRPEL1, RCC1, CDT1, SIN3A, CENPN, DMAP1, CENPW, FNTA, LTV1,
TSG101, VPS28, NSL1, KARS1, CDS2, TINF2, RSL1D1, RPL7, CHEK1, RBBP7, PSMD13, CTDP1, BIRC5, TOP2A, POP1, TRAPPC3, PSMD2, NCAPH, CDC73, EIF2B3, RPL11, RPAP2, RRM2, NAT10, POLR2H,
HAUS1, GEMIN6, RINT1, EIF4A3, MFAP1, SART3, RPL10A, CCNK, SMC4, NAPA, ATR, NIP7, DDX20, RPA1, BMS1, UTP4, BRIX1, RPL36A, HAUS5, NIFK, AAMP, SNRPD1, MCM5, ZCCHC9, LSM7,
RBBP5, DHX15, PRPF8, QARS1, EIF2B4, RFC2, RPS27A, SNRPB, ANAPC1, SUPT6H, CLSPN, KAT8, TTC27, FBXO5, ORC6, RPL13, EEF2, NSA2, GSPT1, EIF3D, LTO1, SF3B3, SRSF1, BRF2, SLU7,
SNRPD2, DENR, EIF3A, ECD, MPHOSPH10, DYNLRB1, LARS1, ALG1, VARS1, RANGAP1, RFC4, CCT3, ELP6, SNRNP25, RIOK2, PRIM1, SAE1, MED11, POLR2C, HAUS4, SSU72, RPLP2, TRAPPC8, MDM2, PPIAL4G,
LCE1E, PHB1, BCLAF1, HEATR1, GTF2B, COPA, NUF2, MCM3AP, TOP3A, RPL36, SCFD1, NMD3, DUT, LYRM4, NOL8, TAF6, H2BC4, RBM14, TUT1, SF3A3, POLR2B, SUPT5H, RPS5, PRELID3B, CRKL,
SNRNP27, AQR, ALG11, INCENP, TUBA1C, RNGTT, HCFC1, RABGGTB, PPP2R1A, COPS2, RPS9, SNUPN, RPL18, SHOC2, UBTF, PFDN6, SRSF2, RPS2, SAR1A, SASS6, IK, MZT1, RPL14, UROD, PSMD14,
PPP1CB, LIN52, RPAP1, CENPK, RPS24, ACIN1, HTATSF1, IPO11, DYNC1I2, CCT6A, ALG2, HAUS3, TSLIG1, RCL1, TXN, MED31, COPS8, MTREX, COPZ1, RASA4, PRAMEF6, HSPE1, LAS1L, TNPO3, EBNA1BP2,
GTF2E2, CDC45, SIVA1, SFPQ, POLR2L, RARS1, TBCA, RPL23A, SYMPK, ESF1, DDX18, TOP1, MT1E, TTC1, BUD23, ATRIP, NONO, EIF4E, PSMD11, POLD3, DYNC1H1, TRMT112, EIF5, MED18, DCTN2,
ETF1, HAUS8, ATP5MC1, DHX16, POLR3F, KRTAP4-12, TSR2, SF3B2, GARS1, ZMAT2, RNPC3, MAK16, ANKLE2, NPAT, NDC80, SEC13, TRAPPC1, TFIP11, DPY30, NAA20, DAD1, PLGLB2, EIF2S3, TUBE1, HAUS7,
SPCS3, ANAPC5, SPCS2, TBCB, NOL9, PTK2, UBA1, ATP5MG, DSN1, NUP160, HAUS2, SAP18, ZNF830, EIF2S1, MED14, RABGGTA, PPIA, SF3A2, PSMG4, POLA2, SNAPC3, PAK1IP1, POLR2E, EIF3CL, ATP6V0D1,
RIOK1, HEATR3, POP5, VPS53, CDC42, PWP2, U2AF2, MASTL, SDAD1, PSMB6, CLP1, MCM4, SENP6, ZPR1, USPL1, HNRNPK, MMS19, EIF5A, LSM4, EFTUD2, THAP1, BCAS2, FARSA, FBXW11, ALG14,
ILF3, RACK1, TPT1, TIMELESS, BCL2L1, RMP64, PMF1-BGLAP, KRTAP5-6, YAE1, POLR2I, URI1, BRF1, EIF6, TXNL4A, NAA38, SEC61G, RHOQ, ATP6V0C, TRRAP, MTBP, NKAP, RPP38, PPIL2, FAU, MCL1,
DCTN6, RPL17, GMPPB, ZNHIT6, CDC6, NXT1, MRGBP, INTS11, EEF1B2, FAM50A, NUS1, SRRT, RRP7A, UPF1, SF3B4, DKC1, CENPC, COPS6, TICRR, SPDL1, MCM3, DNTTIP2, RPS6, H2BC9, WARS1,
EXOSC7, POLE2, CTR9, ARF4, VCX2, PAM16, CDK9, ARL2, SS18L2, PPP1R2, GPKOW, NUP133, LSM3, MEPCE, GGPS1, TUBGCP5, BOP1, CENPE, CHAF1B, PYROXD1, TRIP13, URB1, PTPN11, RAD1, POLR1C,
RNF20, DHX8, EIF4G1, DDX10, GBF1, GPN1, ILF2, CPSF1, NUP43, TRA2B, PDCD11, RNPS1, SLC25A38, DHFR2, NRF1, TUBGCP3, DEFB114, DNAJC17, GEMIN4, PRPF4, TRNT1, EIF5B, ORC1, POP7, MCPH1,
UTP20, EXOC3, GGTLC2, DDOST, NOPCHAP1, PRP4K, RRP1, SRRM1, PSMD4, PSMA4, XRCC5, CPSF2, OIP5, FCF1, EXOSC8, RPLP0, TUBGCP2, SAP30BP, LCE1F, TAF10, POLE, RAF1, ISG20L2, CSTF1, PTMA,
RAD17, CSNK2B, KRTAP9-4, PISD, DDB1, NDC1, OSBP, AKIRIN2, RPL7A, SMC3, CRCT1, PHOX2B, NOC2L, PPP1R7, GTF2E1, UBA2, ABCB7, INTS7, HJURP, RNF113A, SF3A1, CHD8, ORC3, CIAO2B, NUP85,
GNL3, PLRG1, PPP1R11, BNIP1, PHAX, PPP1R10, TUBGCP6, EFL1, RBM25, USP5, NRDE2, ATP6V0B, GINS3, EXOSC3, TPX2, TRAPPC11, INTS8, AATF, RRS1, SDE2, MCM10, EBPL, MAX, RFC3, RBBP6,
PABPN1, SEM1, RPP30, TOPBP1, VCX, HMGA1, HMGCR, CCT7, SUMO1, WDR12, PMF1, DDX21, CINP, PSMD1, BCCIP, ZNG1A, CHERP, MAGOHB, RFPL4A, CDC37, PSMD7, IER3IP1, MED10, DDX59, POLR3B,
CHMP7, SPANXD, ZNG1C, H2AC17, MAGOH, CLNS1A, CENPL, GTF2A2, USP39, MED4, NUP98, ATP6V1C1, TUBG1, TXNL4B, YKT6, RRP12, RPL22, CCT5, AFG2A, PDCD6IP, TAF1, UBB, TRAPPC2, ATP6V1E1, STX18,
EXOSC4, ZNF705G, KRTAP9-6, POLR1A, TBL3, NUP35, VRK1, BYSL, CHMP3, UXT, DDX24, INTS4, PDRG1, CHAF1A, GRWD1, DCTN5, MED28, NOP14, ADH5, TRAPPC2L, HNRNPC, TPRKB, KRTAP19-6, FARSB, MED30,
TTK, RPS4X, GAR1, THOC3, PSTK, NOTCH2NLA, FAM32A, NASP, MKLN1, SSRP1, EIF3G, NUDT21, PPP1R8, GEMIN5, RAMAC, LCE5A, CCT2, MAT2A, EIF3H, ING3, CHMP6, ATP6V1G1, PPAN, FSAF1, DSCR4,
GNL2, NAA25, LUC7L3, ARCN1, PRCC, NUP153, H2BC21, SNAPC1, RPL35A, GABARAP, U2SURP, RRP9, SSX4, LLPH, AHCTF1, NOL6, ZWINT, EEF1A1, CEP55, ATL2, NOL12, SYF2, NOP2, PCBP1, CMPK1,
POTEM, ELP2, CIAPIN1, H2AC14, SNRNP200, PRMT1, ATP6V1B2, PDCD7, PFDN1, EIF3J, MCRS1, ABHD17A, CHD4, FERMT2, SRP72, UTP15, UBE2C, SAP130, DDX49, PSMB7, TPR, PFDN2, DDX23, NOM1, TSR1,
TRAPPC5, TAF7, TAF1C, E4F1, HNRNPH1, BDP1, PSMG3, AP1S2, PPP1R12A, ATXN10, SBNO1, SFSWAP, C12orf75, POLR3E, TBP, COXFA4, CDCA8, THOC5, OSTC, GUK1, NFYB, EIF3M, NRAS, PDPK1, NEDD8,
PABPC1, FBL, COPG1, RNF168, SURF4, BARD1, TGS1, WDR5, FTSJ3, RPP14, ORC4, ELP4, PSMD3, PPIL4, CENPT, THG1L, SNRNP70, EIF2S2, YY1, DDX41, RACGAP1, KANSL3, KRTAP4-11, TMA7, EP400,
NUP54, LSM6, GLRX3, EIF2B1, ALG8, ZNF492, MRTO4, NRBP1, SETD1A, XAGE3, ARPC3, NHP2, PPP2R3C, NOL10, CEBPZ, XRCC3, CMC1, AFG3L2, BANP, SYNCRIP, TRIM49D1, VIRMA, CDC26, INTS6, PREB,
MIA2, RPS10, KPNB1, NUP93, NUP205, KTI12, SEC23IP, USP10, SRSF11, SMC1A, CCNC, KRR1, MED7, DDX46, HINFP, MED27, DAP, VMP1, CCDC59, EXOC1, BRD8, FIP1L1, DNAJA3, THAP5, TAF12,
ZNF443, WDHD1, MIX23, ZFAND5, AKR1B15, DGCR8, MEMO1, KCMF1, GTF2H1, CACTIN, TMEM167A, NT5C1B-RDH14, FDX2, RNF103-CHMP3, SRCAP, GNL3L, PRPF18, RPL35, ZZZ3, KRTAP9-2, RBMX2, NUDT4, CENPA, KANSL2, PSMC5,
GPS1, KNL1, ZNF574, H3-3B, ELP3, ENAH, NLE1, HYPK, DCTN3, MPHOSPH6, GPN3, XRN2, GOLT1B, RPL7L1, PLEKHM1, ERCC2, RBMXL1, CCDC86, SREK1, POU5F1, PRPF6, RGPD2, SLC39A7, BRD4, TARDBP,
SMG1, ISY1, MCTS1, CFAP298, POP4, DIMT1, BTF3, GTF2A1, PARVB, RBM42, ALKBH3, ORC5, NUCLEOLIN, RPL28, NELFCD, LIN9, TBC1D3F, ALDOA, VCF2, PRC1, SLC35B1, SPRR2G, PWP1, RPL37, UTP6,
NCF1, RPAP3, TAF1B, EXOSC5, KRTAP4-2, PRPF40A, CXXC1, METAP2, KRTAP21-1, ELP5, NFYC, PCF11, LSM14A, TMEM258, DYRK1A, RPL24, RPL27, DCUN1D1, SMAD4, NDUFAB1, SLC9B1, PDCD2, ZNF468, CHMP4B, UGT1A7,
ATP5PF, ENHO, SMNDC1, COX7C, MED21, PRAMEF11, COPS4, FNBP4, ICMT, PRPF3, COMMD3, WDR18, GRAMD2B, RGS13, YPEL5, THOC1, H2BC11, PDIA3, RNF11, SMC2, HSPA5, PRAMEF5, MT1B, CCND1, UBE2V1,
MICOS10, GTF2F1, KRTAP21-2, TUBB8, KRTAP4-8, CFL1, TMA16, H2AC16, ZNF335, FCER1A, KIF14, VPS50, INTS2, RAB1A, MMS22L, MAPK1, SVBP, BUD31, TCERG1, SMARCE1, PRMT5, MRPS10, THOC7, PCP4L1, ETFRF1,
RPN2, GTF3C1, AFG2B, GEMIN7, ATP6V1D, DDX39B, RBM48, RDM1, ALG13, PPP1R15B, MAP1LC3B, BPNT2, ASCC3, NGDN, NOL7, GGTLC1, NCKAP1, GEMIN8, FAM25A, RFT1, RPL4, KRTAP5-11, CTCF, ABT1, EGR2,
MED29, ARL14EP, STRAP, BAZ1B, PSME3, POLR3C, IGF1R, H2BC6, MT1H, SANBR, NOLC1, KRAS, ZNF407, TEDC2, ZNF559, CCT4, SRP68, PUM2, EZH2, ZNF479, GOLGA7, PCM1, ATP6AP2, SUZ12, MMAA,
NDUFB3, MYBL2, NUFIP1, BPY2C, NUBP2, MAOA, MAFG, NAA10, MPHOSPH8, TIGD1, STIL, RAD21, POMP, SCG5, BRCA2, TEX10, DNAJC19, RHEB, PIGY, CHCHD4, ATRX, REV3L, GPHRB, ERVW-1, RAB1B,
UBAP1, SSB, LMO7DN, ARHGAP11A, EIF1AX, DCLK3, INTS1, SYS1, OLA1, FAM86C1P, CLEC18A, YEATS2, ABCF1, ADAM21, SNRPC, ZNF207, TMEM14B, PRB4, PA2G4, EIF3E, ESS2, MED17, SEH1L, HLA-DRB1, GNB1L,
SUGT1, KAT5, ZC3H13, ELOB, MIS18BP1, IMPA1, INTS5, GTF3C2, VCY, GAK, CYP3A43, GTF2H2C, OCIAD1, COX20, PF4, HYOU1, KAT7, CCNH, NUP62, PAXBP1, MBIP, COPE, SGO1, ANKRD42, BORA,
RABL3, DIDO1, TEX9, TAF8, CDIN1, NFYA, TTF1, BNIP3, TRAPPC13, RBM39, DAZL, SMARCA5, RCN2, KRTAP5-10, ARL1, H3C13, UBAP2L, SPMIP10, SRSF10, RAP1B, RB1CC1, SOFU1, TBC1D2B, ARFRP1, ARID4B,
RRP36, VAMP4, MYBBP1A, RHOG, TRIM49, FURIN, IL40, UBE2Q2, CDK7, IL9R

Cells: CHP-212 (Neuroblastoma Cell Line)
Setup: Timecourse, 14 Days
Phenotype: cell proliferation
